# CPC006 HT29 24H-zm 336372-102.71

Organism: Homo sapiens
Source: Enrichr library LINCS L1000 Chem Pert
Set type: genes differentially expressed after treatment with a drug or compound
Resource: https://clue.io/

Up-regulated or higher (161):
PTGDR EIF3A ZNF132 CCDC144A ING1 FOXRED2 FLT1 BUB1 HNRNPH2 CHRD GRID2 FLNA COL8A2 POP4 RBM15B CD81 ANKRD12 ASCL1 DYNC2LI1 CD40 AGFG2 DCAF10 HOMER2 DNAJC6 COL4A3
DIO3 SORBS3 FDFT1 CALM1 GCFC2 ASRGL1 ACTN2 DEXI AP2S1 DAPK1 JUN RPA2 PDLIM1 ERLIN1 SLC27A3 DNAH9 NPRL3 FBXO9 EMX1 ATP11B CAT ACO2 NPBWR2 INF2 ENSA
ABHD6 DPM2 CREB1 PLS1 KIRREL1 DHX9 ABR ASGR2 PTK2B MPC2 PKP3 ZWINT COIL EP300 DCK BIRC2 TCTA CCKBR CYP2W1 MVB12B ITSN2 GUSBP11 H1-10 DUSP22 FSCN1
CCL25 CSDE1 GATD3 GRK6 GRM4 CASP1 APOL5 ERGIC3 GTSE1 HCG9 NFIL3 TRIM2 DMRT1 DSE ACTG1 SMC1A AKR1C2 ABI2 APOE ATAD2 GFI1 CFLAR ALMS1 AP3B1 CBLL1
CDHR1 DRD2 PPM1G DSG1 CYP2J2 THAP11 CRTAP DST GTF2H3 AASS ADH5 ASB4 EDA DYNC1LI2 CRAT FXR1 ITGA2 STIMATE CRADD CDC14A PROS1 ITGA8 RRP8 C2CD5 GRSF1
GPRASP1 PRKAG2 ETV2 TCERG1 BBLN BTF3P11 CEP76 H4C1 DNMT3L ANP32A STX1A VWA7 CUL9 WIPI1 LINC03124 CNTN1 COLGALT2 SDHAF3 BRD3OS APEH REEP5 TRIM13 EPN2 C5 MAIP1
CASP10 SNCA DCAF6 CYP4A11 MAGOHB CHST5 EPOR ABI3BP HEXIM1 DCAF11 VAV3

Down-regulated or lower (126):
ABCF1 ABHD2 ACAD8 ACTR5 ADAM5 ADCY1 ALOX12 AMH ANKHD1 ANKLE2 ANKRD2 ANKRD36BP2 ANO10 ANXA3 ANXA5 AP1S1 APAF1 ARAP3 ARHGAP26 ARL1 ARMC8 ASB1 ATP2A3 ATP6V1D ATP8B4
BACH1 BCKDHB BCL2L10 BCL6 BDH2 BMP1 BMP5 C6orf62 C8orf44 CACNA1I CD47 CDC14A CDC16 CDH18 CDK5RAP3 CDKL5 CENPA CETP CHRNA4 CIAO3 CNIH1 COL4A6 COL5A1 COPS8 CREBZF
CRYAB CYP2C9 DAXX DBN1 DEGS1 DLX4 DOT1L DPP6 DRC4 DSCC1 DTNA DTNB EED EGFL6 EGFR ELMO1 EPHA4 ERCC5 FAM13A FAM215A FCAR FERMT2 FGA FGF18 FOLH1
FRAT2 FUBP1 GABPB1 GFI1B GK GNAS GNB3 GPATCH3 GPRASP3 GPX7 GRIA3 GUCA2B GUCY1A2 GYG2 H2AC8 HAMP HAVCR1 HNRNPC HROB HS3ST1 IL13RA1 ITGB5 JMJD6 KIR3DL1 LAGE3
LAX1 MAPK13 MTCL1 MTMR7 NOS3 NRAS OR7C1 OXCT1 PPWD1 PRKCD PRUNE1 RECK RPN1 RXYLT1 SACK1E SBSPON SESN1 SINHCAF SLC37A4 STAT5B TFDP1 TGFBR2 TIMM17B TNFRSF4 WASF3
ZC2HC1C
